# Betamethasone-79 mg/kg in Corn Oil-Rat-Liver-5d

Organism: Rattus norvegicus
Source: Enrichr library DrugMatrix
Set type: genes differentially expressed in rat or human cells and tissues after a compound
Resource: https://ntp.niehs.nih.gov/drugmatrix/

Up-regulated or higher (288):
Ldha Serpina3m Selenof Cdc50a Nupr1 Hspb8 Myo1b Fkbp5 Nrbp2 Prodh1 Btg2 Retreg1 Ca5a Atp5mc1 Eif4ebp1 Pold4 Lcat Timm23 Tgoln2 Rmnd5a Eci3 Vegfa Phlda3 Cd302 CES5
Ppif Hp Klf6 Hmga2 Atp5po Ahcy Pdk2 Rad23b Rnf10 Abcb10 Dstn Mst1 Sec22b Serpina11 Canx Cops9 Smpd1 Acp2 Serpina3n Wsb2 Mtch2 Havcr1 Tgm2 Clp1 Wbp1l
Hspe1 Cycs Adora3 Tmt1a Tmem14c Slain2 Mknk1 Slc31a1 Dpyd Pnrc1 Fbp1 Grpel1 Vmp1 Tmem86a Apoo Mrfap1 Ndufb11 Gnmt Orm1 Cyp2c22 Atp5pb Slc45a3 Rcl1 Selenow Snx3
Pbld1 Bckdhb Nipsnap1 Sephs2 Lamp2 Capn15 Cyb5a Rab5if Ethe1 Ndufs7 RT1-DMa Ifrd1 Cyp3a18 Tnfaip1 LOC120101643 HSD3B Slc25a20 Klf9 Egln1 Hrg Tmed2 Sts Acox2 Smad5 Sert1
Cidea Cisd1 P4hb Sds Fzd5 Ndufs2 Lsm14a Fah Hacl1 Suclg1 Tpm4 Copa Aadat Gjb1 Ppa1 Atp5mc2 Pex14 Ube2g2 Rdh16 Cdh17 Cyp4a8 Gls2 Bsg Rab6a Atf3
Ibsp Insig2 Glyatl2 C4bpa Ece1 Sulf2 Bmp1 Kdelr2 Mat1a Os9 Plpbp Adamtsl4 Decr1 Pcca Tmem38b Rab11a Hspa5 Ndufa5 Cyp3a23-3a1 Dnajc3 Tfrc P2ry2 Pex11a Psma6 Crem
Agpat2 Atp1b1 Lcn2 Cyb5b Pdia3 Hal Cnpy3 Cth Acaca Mcee Depp1 Arf4 Trappc6a Mtus1 Creg1 Cideb Prelid1 Cxxc5 Oas1k Hmox1 Dpm2 Immt Cert1 Gldc Abcb11
Mtmr7 Serping1 Aspg Tm4sf4 Cyp2f4 Tnfrsf9 Ctsh Ppp1r3c Ephx2 Degs1 Cpt2 Gdi2 Smim14 Pttg1ip Perp Pck1 Sdf2l1 Cyp8b1 Stat3 C5l1 C4bpb Hsd17b6 Mdh1 Slc38a2 Kgd4
Gda Pnpla2 Ppp2ca Nek7 Stradb Fh Kynu Hadhb Echs1 Crat Zfp36 LOC679725 C1qbp Tmem38a Serp1 Pgam1 Dapk1 Faap24 Sdhb Adtrp Sult1a1 Pgk1 Vps25 Pabir1 Reep6
Scarb1 Tspan31 Icam1 Herpud1 Fth1 Prxl2b Nek6 Fmo5 Slc4a4 Slc37a4 Gys2 G3bp2 Ppcs Cp Gabarap Ccng1 Dgat2 Pklr Cyp3a9 Sod2 Pawr Enc1 Cdo1 Nr1h4 Psma1
Uox Slc38a4 Chpt1 Sdhd Hsd17b12 Atp5f1d Mal2 Pdia4 Fmo3 Arf5 Ak3 Prkar2a Slc27a2 Stt3b Itih3 A2m Nudt4 Slc25a10 Isyna1 Ndufb5 Tprg1l Ftcd Ldhal1 Ube2b Sec11c
Apoa1 Agt Sumo3 Cox5a Ciapin1 Slc25a3 Stap2 Atp5mc3 Ndfip1 Dmgdh Emc3 Manf Cbs

Down-regulated or lower (312):
Aadac, Abca8a, Abcb6, Abhd2, Abi1, Acaa1b, Acaa2, Acadm, Acadvl, Acly, Acox1, Acsl1, Acsl3, Acsl4, Acss2, Adh1c, Agxt2, Aif1, Aifm1, Akr1a1, Akr1c14, Akr1d1, Akr7a3, Alad, Alas2,
Aldh6a1, Ammecr1l, Ang, Anpep, Aox1, Apcs, Apoa2, Apoa5, Apoc1, Apoe, Asgr1, Asgr2, Avpr1a, Azgp1, Baat, Btf3, C1qa, C1qc, C2, C3, C9, Ca3, Calm2, Carhsp1, Cavin3,
Ccdc80, Ccl6, Ccs, Cd36, Cd74, Cela1, Ces1c, Ces1e, Cfi, Cldn3, Clec4f, Clpx, Cmbl, Comt, Cops4, Cox7b, Cpa1, Cpb2, Cpn1, Cpq, Cpt1a, Crot, Csad, Ctsc, Cxcl1,
Cxcl12, Cxcl9, Cyp1a2, Cyp2a2, Cyp2c11, Cyp2c6, Cyp2e1, Cyp4f6, Cyp51, Cyp7a1, Dcxr, Ddc, Dhrs3, Dio1, Dnase1l3, Dpys, Dram2, Dus1l, Echdc1, Eef1b2, Ehhadh, Ei24, Eif2s1, Eif5, Enpp1,
Enpp2, Ephx1, Etfb, F10, Fabp1, Fabp7, Fads1, Fads2, Fahd2a, Fasn, Fcgrt, Fcna, Fetub, Fmo1, G6pc1, Gars1, Gbe1, Gc, Gclc, Gclm, Glul, Gnpnat1, Grhpr, Gsta2, Gstm1, Gsta3,
Gstt3, Gucy1b2, Hacd2, Hadh, Hao2, Hnrnpm, Hsd17b2, Hspa8, Iah1, Isca2, Itih4, Itm2c, Jtb, Kank1, Khk, Pnp, Klkb1, Kmo, Lgals8, Lhpp, Lipc, LOC100125365, LOC100910973, Lrp1, Macrod1,
Maob, Mbl1, Mgat4b, Mgmt, Mgst1, Mif, Mogs, Mpc1, Mrpl28, Mrpl9, Mrps33, Msmo1, Msrb1, Mtarc1, Mtarc2, Mvd, Naxd, Naxe, Nfe2l2, Nfib, Nipsnap3a, Nit2, Npc2, Nr1h3, Nrep,
Nsdhl, Nsun2, Nt5e, Osgin1, Otc, Papss2, Pecr, Pef1, Pfdn5, Pgrmc1, Pigr, Pitpnb, Pkdcc, Plaat3, Plg, Pmpca, Pmvk, Polg2, Pon1, Popdc2, Ppdpf, Prdx1, Prdx4, Prkd3, Prlr,
Prodh2, Prph, Psma4, Psma5, Psmb10, Psmb3, Psmb4, Psmc2, Psme1, Psme2, Ptgr1, Pts, Pxmp2, Rack1, Ran, Rarres2, Rbbp7, Rbis, Rbp1, Reln, Retsat, Rexo2, RGD1561181, RGD1564906, RGD1565157,
Rida, Rnase4, Rnf128, Rnf139, Rnls, Rpl10, Rpl10a, Rpl12, Rpl23, Rpl29, Rpl32, Rpl35a, Rpl39, Rpl6, Rps10, Rps11, Rps15, Rps17, Rps19, Rps20, Rps3a, Rps6, Rps8, RT1-Da, Samm50,
Sc5d, Sccpdh, Sdc2, Selenbp1, Selenop, Serf2, Serpina10, Serpina3c, Sft2d2, Shmt2, Slc10a1, Slc19a2, Slc22a7, Slc25a30, Slc39a8, Slc66a2, Slc6a13, Slco2b1, Snrnp25, Snw1, Sod1, Sparc, Spp2, Srd5a1, Srsf5,
St3gal6, Stac3, Stmn1, Stmp1, SULT1C1, Sult1e1, Sult2a1, Tars1, Tbca, Tbce, Tcp1, Tfam, Tmed7, Tmem176a, Tmem205, Tmem256, Tmpo, Tsc22d1, Tsen34, Tsku, Tst, Tubb4b, Tyrobp, Ugdh, Ugp2,
UGT1A6, Ugt2b15, Upb1, Uqcrh, Urod, Use1, Vtn, Wfdc2, Yipf1, Zfand6, Znrf1
